AE-56-RB57_10uM
Homo sapiens, Harmonizome dataset NIBR DRUG-seq U2OS MoA Box Gene Expression Profiles

Dose=10uM (Novartis)

Set type: drug perturbation
Association: gene-drug perturbation associations by differential expression of gene following drug perturbation
Measurement: gene expression by RNA-seq

Increased expression (47):
- RPS27 (ribosomal protein S27)
- RPS21 (ribosomal protein S21)
- RPLP1 (ribosomal protein lateral stalk subunit P1)
- RPS29 (ribosomal protein S29)
- ROMO1 (reactive oxygen species modulator 1)
- RPLP2 (ribosomal protein lateral stalk subunit P2)
- FAU (FAU ubiquitin like and ribosomal protein S30 fusion)
- NDUFC2 (NADH:ubiquinone oxidoreductase subunit C2)
- ANAPC11 (anaphase promoting complex subunit 11)
- COX6B1 (cytochrome c oxidase subunit 6B1)
- FTL (ferritin light chain)
- BLVRB (biliverdin reductase B)
- UQCR10 (ubiquinol-cytochrome c reductase, complex III subunit X)
- UPP1 (uridine phosphorylase 1)
- PHGDH (phosphoglycerate dehydrogenase)
- MRPL52 (mitochondrial ribosomal protein L52)
- UBA52 (ubiquitin A-52 residue ribosomal protein fusion product 1)
- COX6A1 (cytochrome c oxidase subunit 6A1)
- COX5B (cytochrome c oxidase subunit 5B)
- PRDX5 (peroxiredoxin 5)
- ELOB (elongin B)
- POLR2L (RNA polymerase II, I and III subunit L)
- GSTP1 (glutathione S-transferase pi 1)
- COX8A (cytochrome c oxidase subunit 8A)
- EIF4EBP1 (eukaryotic translation initiation factor 4E binding protein 1)
- DDIT4 (DNA damage inducible transcript 4)
- KLRC2 (killer cell lectin like receptor C2)
- ATP6V0B (ATPase H+ transporting V0 subunit b)
- RPL38 (ribosomal protein L38)
- NDUFB7 (NADH:ubiquinone oxidoreductase subunit B7)
- PCK2 (phosphoenolpyruvate carboxykinase 2, mitochondrial)
- C19orf33 (chromosome 19 open reading frame 33)
- S100A6 (S100 calcium binding protein A6)
- RPS17 (ribosomal protein S17)
- HSD17B10 (hydroxysteroid 17-beta dehydrogenase 10)
- S100A10 (S100 calcium binding protein A10)
- VPS28 (VPS28 subunit of ESCRT-I)
- TMSB10 (thymosin beta 10)
- UQCR11 (ubiquinol-cytochrome c reductase, complex III subunit XI)
- RPL37A (ribosomal protein L37a)
- NDUFB9 (NADH:ubiquinone oxidoreductase subunit B9)
- PHPT1 (phosphohistidine phosphatase 1)
- UQCRQ (ubiquinol-cytochrome c reductase complex III subunit VII)
- LARP6 (La ribonucleoprotein 6, translational regulator)
- SLC3A2 (solute carrier family 3 member 2)
- NRGN (neurogranin)
- RPS15 (ribosomal protein S15)

Decreased expression (21):
PPDPF, COL4A2, TGM2, PMEPA1, LRRC37B, FHL2, SF3B6, MYL6, SERPINE1, ZNF740, CAV1, ID1, RXYLT1, RPS14, COTL1, RNF166, COL1A1, TARDBP, PKM, TENT4A, SLC43A3
